USF1
Homo sapiens, Harmonizome dataset CM4AI KOLF21J CRISPRi Gene Perturbation Atlas

upstream transcription factor 1. This gene encodes a member of the basic helix-loop-helix leucine zipper family, and can function as a cellular transcription factor. The encoded protein can activate transcription through pyrimidine-rich initiator (Inr) elements and E-box motifs. This gene has been linked to familial combined hyperlipidemia (FCHL). Alternative splicing of this gene results in multiple transcript variants. A related pseudogene has been defined on chromosome 21. [provided by RefSeq, Feb 2013] (NCBI Entrez Gene Database, 7391)

Set type: gene perturbation
Association: gene-gene perturbation associations by differential expression of gene A following perturbation of gene B
Measurement: gene expression by RNA-seq

Increased expression (280):
CST11, NOD2, ADTRP, SGPP2, OR2AG1, SLC22A13, BMP8A, ASB17, OLFM4, MYOM3, ALPK2, CA1, UNC45B, TM4SF1, FOXA2, PCDHB6, ZNF285, CD93, CEMP1, ENAM, ZNF503, GPR55, SLC26A4, SPAM1, PPBP,
NANOS3, PRELP, GLUD2, CYP4F12, SENP5, CACNG1, SPON2, SPAG6, MC2R, UPP2, SLC10A5, STAP1, FGF9, CCDC87, RNASE6, EBI3, R3HDML, ISLR2, PRR29, TNFSF9, OIT3, LCN10, SLC28A2, KCNE2, SYCE3,
TMEM121, FAM216B, ATOH1, SAA4, DIO3, LGALS9, CPLX1, OR4D9, IRX4, SPMIP9, KL, CSAG3, ROPN1, LGSN, GDF9, PABPC1L2A, BARX2, NR0B1, PRR14, C1QTNF1, TFEC, NHLRC4, PARVG, ABO, TBX10,
LOC124902436, H2AC1, DUSP29, MYL11, NIBAN3, RAG2, GIPR, TMPRSS4, SRPK3, OR52E4, LY6K, ARMCX5-GPRASP2, IL6, ZNF575, SCRT2, SPDYE6, FPR1, RAET1E, ZNF99, USH1G, ANGPT4, SRL, FOXL1, CFHR3, GJA3,
XPNPEP2, SIX1, GRXCR1, RS1, OAS1, SIM2, ANXA10, CALCA, C3orf80, THPO, DSG1, OR7C1, CCR6, ITK, TEX101, KLHL33, OAS3, SLFN11, DUSP26, IRGM, ODF1, TTC9B, PCDHGA4, PCDHGA3, LMOD3,
MUC19, VWA7, RGCC, ANKS4B, PRDM9, MAB21L1, CD244, ADAM8, TFAP2A, CTXN2, ENDOU, MYF5, BRDT, SLC13A5, LCT, UBQLNL, BTNL2, BTNL8, DGCR6, SPATA9, VSTM1, SRSF12, IGSF10, SLC25A31, SLC25A34,
C1orf105, MEIS1, PPP1R27, SMPD3, ZPBP, LRRC26, SIDT1, CRTAM, LY6G6D, MYLK2, CCNI2, TG, ZC3H12D, ZGLP1, NTN5, CDH17, NT5C1B, PRTN3, PGR, SLC38A8, LHX5, TCAP, ITGAX, GH1, SLX1B,
SLCO1C1, PSMA8, ADCY4, SHOX, LPAR5, SYTL4, ABCD2, RTN4RL1, TMEM86A, CLCNKA, CLCA1, OR2B6, DGAT2, GALNT5, WNT5A, CLNK, ANGPTL7, PPP1R12A, SPATA32, SHBG, ANKRD62, TCF21, ADAM20, NEUROD4, SHISA2,
PCM1, ACOX1, PRKG1, TBX6, SLC46A1, PMP22, BRIP1, GPATCH2L, ARFGAP3, ERCC6L, IGF2BP1, MDFIC, PCDH9, SEMA4F, TAF10, MPZL1, FAM114A2, SCAF1, ITGA10, TMEM82, APBB1IP, NUDT2, LMBR1, WASHC1, COL6A3,
RAB3GAP1, GJC2, NPPA, AQP11, FUCA1, TIPRL, CDX4, PDIA4, HEY2, SS18L2, BRF1, FXR2, CKMT1A, RNPEP, PREB, IRF2BPL, MIS18BP1, TMEM11, MSANTD4, CLK4, DERA, CTPS1, JPH3, REEP5, USH2A,
METTL23, MGAT2, EMG1, CFAP43, PAK1IP1, NALF1, YLPM1, SNX25, MRPL54, FAHD1, RIF1, UTF1, TMEM102, DHRS7B, RBBP8, EPHX2, SETD5, NPAS3, C17orf100, CACHD1, PNPLA7, PLEKHH1, TSTD1, DOCK3, PTBP2,
GORAB, MTFP1, LRRC41, SV2A, TMEM254

Decreased expression (122):
- CACNA1I (calcium voltage-gated channel subunit alpha1 I)
- NKPD1 (NTPase KAP family P-loop domain containing 1)
- HSP90AB1 (heat shock protein 90 alpha family class B member 1)
- GPATCH11 (G-patch domain containing 11)
- CHAD (chondroadherin)
- MT1X (metallothionein 1X)
- FADS6 (fatty acid desaturase 6)
- ADIRF (adipogenesis regulatory factor)
- TACSTD2 (tumor associated calcium signal transducer 2)
- GNG8 (G protein subunit gamma 8)
- CMTM1 (CKLF like MARVEL transmembrane domain containing 1)
- PDE1B (phosphodiesterase 1B)
- SHE (Src homology 2 domain containing E)
- SLC25A14 (solute carrier family 25 member 14)
- CNTN2 (contactin 2)
- TNC (tenascin C)
- KDM6B (lysine demethylase 6B)
- TRPV2 (transient receptor potential cation channel subfamily V member 2)
- SLC5A9 (solute carrier family 5 member 9)
- BAAT (bile acid-CoA:amino acid N-acyltransferase)
- FGF21 (fibroblast growth factor 21)
- CCL2 (C-C motif chemokine ligand 2)
- ACOT12 (acyl-CoA thioesterase 12)
- RNF11 (ring finger protein 11)
- GAD1 (glutamate decarboxylase 1)
- TIE1 (tyrosine kinase with immunoglobulin like and EGF like domains 1)
- RNF112 (ring finger protein 112)
- FAM186A (family with sequence similarity 186 member A)
- CCNA1 (cyclin A1)
- NAT2 (N-acetyltransferase 2)
- FAM209B (family with sequence similarity 209 member B)
- SEM1 (SEM1 26S proteasome subunit)
- RABAC1 (Rab acceptor 1)
- ZCCHC18 (zinc finger CCHC-type containing 18)
- PROX1 (prospero homeobox 1)
- STMN1 (stathmin 1)
- PLCZ1 (phospholipase C zeta 1)
- MAP10 (microtubule associated protein 10)
- CNTD1 (cyclin N-terminal domain containing 1)
- SULT2A1 (sulfotransferase family 2A member 1)
- CERKL (CERK like autophagy regulator)
- CNTFR (ciliary neurotrophic factor receptor)
- MTMR11 (myotubularin related protein 11)
- RSPH10B2 (radial spoke head 10 homolog B2)
- HAL (histidine ammonia-lyase)
- MCOLN2 (mucolipin TRP cation channel 2)
- DNAAF11 (dynein axonemal assembly factor 11)
- UBE2V1 (ubiquitin conjugating enzyme E2 V1)
- ZNF711 (ZFX family zinc finger ZNF711)
- METTL8 (methyltransferase 8, tRNA N3-cytidine)
- FAM89A (family with sequence similarity 89 member A)
- POLR3G (RNA polymerase III subunit G)
- FHL2 (four and a half LIM domains 2)
- ZNHIT3 (zinc finger HIT-type containing 3)
- LAG3 (lymphocyte activating 3)
- ARHGAP9 (Rho GTPase activating protein 9)
- CLC (Charcot-Leyden crystal galectin)
- C22orf15 (chromosome 22 open reading frame 15)
- TOR1A (torsin family 1 member A)
- ZNF319 (zinc finger protein 319)
- ZNF644 (zinc finger protein 644)
- ANXA5 (annexin A5)
- LASP1NB (LASP1 neighbor)
- HLA-DRB1 (major histocompatibility complex, class II, DR beta 1)
- HRAS (HRas proto-oncogene, GTPase)
- RPS15 (ribosomal protein S15)
- KTN1 (kinectin 1)
- PRSS16 (serine protease 16)
- ASF1A (anti-silencing function 1A histone chaperone)
- SP4 (Sp4 transcription factor)
- MAL2 (mal, T cell differentiation protein 2)
- ZNF592 (zinc finger protein 592)
- MARCHF9 (membrane associated ring-CH-type finger 9)
- NALCN (sodium leak channel, non-selective)
- DDX42 (DEAD-box helicase 42)
- NCKAP5L (NCK associated protein 5 like)
- EIF3J (eukaryotic translation initiation factor 3 subunit J)
- SAYSD1 (SAYSVFN motif domain containing 1)
- C5orf34 (chromosome 5 open reading frame 34)
- TNPO2 (transportin 2)
- AKAP9 (A-kinase anchoring protein 9)
- CPEB2 (cytoplasmic polyadenylation element binding protein 2)
- SPATA20 (spermatogenesis associated 20)
- CALD1 (caldesmon 1)
- DMPK (DM1 protein kinase)
- KBTBD11 (kelch repeat and BTB domain containing 11)
- PSMD8 (proteasome 26S subunit, non-ATPase 8)
- NEFH (neurofilament heavy chain)
- DPYSL4 (dihydropyrimidinase like 4)
- DOK5 (docking protein 5)
- CA3 (carbonic anhydrase 3)
- RTL8B (retrotransposon Gag like 8B)
- PSMD7 (proteasome 26S subunit, non-ATPase 7)
- RNF144A (ring finger protein 144A)
- ZRANB2 (zinc finger RANBP2-type containing 2)
- CASP8AP2 (caspase 8 associated protein 2)
- RPLP2 (ribosomal protein lateral stalk subunit P2)
- MYO9A (myosin IXA)
- PSMA6 (proteasome 20S subunit alpha 6)
- NDUFB11 (NADH:ubiquinone oxidoreductase subunit B11)
- PDCD6 (programmed cell death 6)
- BCS1L (BCS1 ubiquinol-cytochrome c reductase complex chaperone)
- FXYD6 (FXYD domain containing ion transport regulator 6)
- POLR3B (RNA polymerase III subunit B)
- SNRPF (small nuclear ribonucleoprotein polypeptide F)
- COQ5 (coenzyme Q5, methyltransferase)
- RAB33B (RAB33B, member RAS oncogene family)
- EPG5 (ectopic P-granules 5 autophagy tethering factor)
- GPC5 (glypican 5)
- IKBKG (inhibitor of nuclear factor kappa B kinase regulatory subunit gamma)
- ZDHHC4 (zDHHC palmitoyltransferase 4)
- HAP1 (huntingtin associated protein 1)
- NONO (non-POU domain containing octamer binding)
- ATP23 (ATP23 metallopeptidase and ATP synthase assembly factor homolog)
- RNF187 (ring finger protein 187)
- L3MBTL4 (L3MBTL histone methyl-lysine binding protein 4)
- MAD2L2 (mitotic arrest deficient 2 like 2)
- SIRT6 (sirtuin 6)
- SNAPC5 (small nuclear RNA activating complex polypeptide 5)
- MED12L (mediator complex subunit 12L)
- SREBF1 (sterol regulatory element binding transcription factor 1)
- PFN2 (profilin 2)
